# CPC019 A375 6H-BRD-K99502566-10.0

Organism: Homo sapiens
Source: Enrichr library LINCS L1000 Chem Pert
Set type: genes differentially expressed after treatment with a drug or compound
Resource: https://clue.io/

Up-regulated or higher (38):
- AAK1 (AP2 associated kinase 1)
- AASS (aminoadipate-semialdehyde synthase)
- ADH5 (alcohol dehydrogenase 5 (class III), chi polypeptide)
- AKAP13 (A-kinase anchoring protein 13)
- APOE (apolipoprotein E)
- ART3 (ADP-ribosyltransferase 3 (inactive))
- ARTN (artemin)
- ATF1 (activating transcription factor 1)
- ATP2B3 (ATPase plasma membrane Ca2+ transporting 3)
- ATP5PO (ATP synthase peripheral stalk subunit OSCP)
- ATXN2L (ataxin 2 like)
- BABAM2 (BRISC and BRCA1 A complex member 2)
- BTN3A2 (butyrophilin subfamily 3 member A2)
- CARMIL1 (capping protein regulator and myosin 1 linker 1)
- CCND1 (cyclin D1)
- CD69 (CD69 molecule)
- CEND1 (cell cycle exit and neuronal differentiation 1)
- CENPN (centromere protein N)
- CLDN7 (claudin 7)
- COPZ2 (coat protein complex I subunit zeta 2)
- CRY2 (cryptochrome circadian regulator 2)
- CYP4B1 (cytochrome P450 family 4 subfamily B member 1)
- DBH (dopamine beta-hydroxylase)
- ERG (ETS transcription factor ERG)
- FBLN2 (fibulin 2)
- FDFT1 (farnesyl-diphosphate farnesyltransferase 1)
- GATA3 (GATA binding protein 3)
- GPATCH8 (G-patch domain containing 8)
- H2BC8 (H2B clustered histone 8)
- HNRNPH3 (heterogeneous nuclear ribonucleoprotein H3)
- ITGB3 (integrin subunit beta 3)
- KIF5C (kinesin family member 5C)
- NOP14-AS1 (NOP14 antisense RNA 1)
- PMPCA (peptidase, mitochondrial processing subunit alpha)
- PNLIPRP2 (pancreatic lipase related protein 2 (gene/pseudogene))
- RAC2 (Rac family small GTPase 2)
- SHC1 (SHC adaptor protein 1)
- ZNF821 (zinc finger protein 821)

Down-regulated or lower (12):
VAMP2, C6orf62, LPGAT1, BTF3P11, ABHD2, ITCH, NRSN2, SQSTM1, TOX4, HTR3A, NRTN, IFNA2
